Silenced gene: ANKRD52
Species: Homo sapiens
Database: CM4AI KOLF21J CRISPRi Gene Perturbation Atlas, Harmonizome

Up-regulated genes (226):
CDC42SE2, TRPM8, FREY1, COXFA4L3, AOC2, AHNAK2, AOC1, RPA4, FOXD1, DRD3, TMEM260, AQP6, INSM1, SULT1A3, SCPPPQ1, FNDC11, ICAM5, ATP13A4, NXF2B, BIN2, DCAF12L2, CCNA1, ERVFRD-1, GADD45B, NEIL2,
FKBP1A, PPP1R14C, GPR17, PLCXD3, TRAM1, PPIL1, COPZ2, SDR16C5, FTL, IL1A, LSAMP, MYCT1, SRL, GOLGA8K, RASL11A, PER1, RAC2, ZNF274, TEKTIP1, TMEM82, CLC, IL26, RAB12, LMNTD1, RHAG,
POM121L2, TAX1BP1, WBP2, OOSP3, CD96, SLC23A3, WRAP53, TAS1R1, ZMYND19, MAS1, MVK, AKNAD1, C10orf90, IQCM, RASSF10, MYH13, CALB1, ELFN1, SYNPO, CFAP107, PRSS22, PF4V1, LRTM3, GOLGA8H, HCRTR1,
SLC22A3, STRIT1, OR2A1, ZACN, MOBP, GABRD, SLC16A8, CYP2E1, DPP6, PSMA1, SCN2A, NCMAP, ABCC11, SPHKAP, MSMB, TSPAN8, TTC22, SMIM45, CBLIF, SLX1A, ADIRF, RANBP3L, C3AR1, HJV, PEA15,
HIBCH, ABCA9, RNF113B, SLCO1C1, CERKL, TBATA, ACKR3, CACNB3, RNF148, RBPJL, CCDC88C, ST6GALNAC1, MMP20, CLIC5, GRHL3, TGM1, FOXN4, AMOTL2, FXR1, CD48, FAM177B, SIM1, TP53BP2, LOC124902436, APOM,
FMO2, GAD1, PRPF39, YEATS2, TMEM215, ACP7, DRD4, NAP1L5, PYGM, TIGD3, SYCE3, ZNF491, ISM2, CARMIL3, TESC, CITED1, TBX22, PITX2, GRIN3A, ERFE, ZEB2, FIMP1, ADH1A, FOXP2, GFRA3,
ATP2B3, DACT3, ADAMTSL5, PPP4R2, COX7B2, OCM, NIM1K, ELFN2, LSMEM2, COL19A1, GORASP1, PCIF1, CRYBA4, TTC16, KEL, EI24, GOLGA8N, LCN12, PIGZ, BNIP3L, TTLL2, GJA5, TMEM255A, GRM6, GPR37L1,
CYP1A1, SPINK4, PCDHB11, GRK7, IL4I1, B3GNT8, SCYL2, CSRP2, ACR, CALR3, GOLM2, CFAP45, OR1F1, TMPRSS15, CCDC78, TTLL13, MAPK8IP2, FAM216B, SLC13A2, OR2AG2, ADAMTS4, SLC22A11, CHRNA10, CHRM4, PCDHGA4,
SMOC1, NLRP10, SERPINA5, MEI1, LAMB4, ADM5, BFSP2, DRC1, FSHR, HSF5, FGF9, C3orf70, TRAPPC12, EMILIN1, ZNF264, ARR3, PRSS21, SPDYE12, FAM90A1, PIH1D2, OR51I2, OCA2, CCT6A, KRT7, LILRB4,
VTA1
